Gene list: CRCGN016_MCF10A.TP53.M_24H:E10
Species: Homo sapiens
Database: Harmonizome dataset Carcinogenome Chemical Perturbation Carcinogenicity Signatures
Description: phenyl-b-naphthylamine 100.46 um perturbation at 24 h in MCF10A.TP53.M (Carcinogenome)
Set type: small molecule perturbation
Association: gene-small molecule perturbation associations by differential expression of gene following small molecule perturbation
Measurement: gene expression by L1000 assay

Increased expression (129):
HBA1, SNX11, HBB, COQ8A, ACAA1, BACE2, WIF1, PDIA5, MYG1, TBPL1, EIF3D, MAGEA6, GATB, TMPRSS11E, INTS9, CD72, CETP, EIF2B5, PLEKHA1, POP7, BCAP31, ANGPTL4, HMGA2, RXYLT1, IRF2,
ANAPC10, FAH, SPRR3, SIRT7, POLR2H, CAPRIN2, EPHX1, BAZ1A, ICAM3, TWNK, NUP85, CD19, POLM, VPS4B, TGM3, TWF2, GLRX, ALG3, SH2D2A, PIGT, ECM1, AMZ2, MTF2, CADM1, ADH7,
TSR1, SFRP1, KLHDC4, ARAP2, SEH1L, CST7, DYNC1I1, FHOD1, MAGEC1, ARMC1, MRPS31, SEC24C, ENPP2, CDK5RAP1, CHIC2, NDE1, ELAC2, SKA1, RIOK2, HMG20A, TUBG1, RPS6KA1, UBXN8, KCTD5, RPN2,
EIF6, DENND10, NAT9, STAMBP, PPIE, ASXL2, PPP6R1, SLC39A14, MCTP2, UCK2, CXCL2, GNA15, NAA16, MSANTD2, SRP54, TFB1M, PRKD3, TMEM208, SETD5, FDXR, IER3, TENT5A, RSAD1, RNFT1-DT, REV3L,
IMPDH2, NKRF, MIA, MMD, BRMS1L, CCNC, PMM1, MAGEA2B, FKBP11, CDC25B, STC1, PHLDA3, EXO1, CCDC51, TINF2, CCL21, SLC6A15, SLC1A5, ALDH9A1, ERAL1, TMEM260, ACADVL, IMP4, PHF20L1, CXCL12,
GCLC, ISG20L2, NFS1, APEH

Decreased expression (320):
ACOT9 TRAPPC3 CAB39 PSIP1 AGO1 ZMYM4 MRPS15 MEAF6 PDIA3 MAP7D1 HMGCR RLF APOO MSMO1 DLST PSMB2 CLDN4 DNAJC7 HMGCS1 OCLN DNAJB1 S100PBP CDC42 FCGR1A TCEAL4
NR3C2 PER3 CLASRP GNL2 CAPN2 TCEA2 POLA1 ZNF629 PPP1R8 KIF1B ITGB2 LRRC49 ERBB2 GTF2H4 PEF1 TNFRSF1B OGDH MEX3D PSMD3 ARRB2 TMEM80 CTSD PLGRKT ZFAND3 NACC2
NSD1 SLC11A1 AGO3 TTC12 COL9A2 PITPNM1 PHF2 TAGLN2 TAF15 RAB35 BAD WDR82 RTN3 SH2D4A CLDN9 RAP1A FAR2 CZIB F2RL1 CERT1 RRAGC CEBPG KRT75 COL8A2 LOC127933115
PRR15L CHIT1 RHOC NSMF UEVLD ZMYM1 LOC102724594 ARHGEF17 CLEC7A CTSS CMTR1 RNF103-CHMP3 PLXDC2 PPIP5K1 FAM110B SF3A3 CORO1A CDC37L1 NOTCH1 SLC28A3 THADA RAD23B COMMD3 ANXA11 EIF3I
DNAH7 SNX15 ESRP2 MED21 ZNF329 TRNAU1AP SEPTIN9 NUDT19 ARRB1 LAMTOR5 IGSF6 SLC44A4 RAB9A TMOD1 TMC5 VAMP8 MGAT4B SLC16A5 PKD2L1 QTRT1 SAMHD1 FUS ALDH2 INPP5B PIP5K1A
HCCS STX12 CAPN1 SULT1E1 IFT57 ATP5IF1 ERMAP PTP4A2 ADA2 FBXW11 ZNF606 VPS45 OPTN CETN2 MAVS TNFRSF12A TP53BP2 UBAP1 LLGL2 NDUFS5 THRAP3 TREM2 AP2B1 PER2 KCTD7
HERC3 CD93 PVALB TMEM127 P2RX1 CAPZB BTBD2 DNAH6 MAPK10 CD300C PDHA1 PEX26 SLC25A24 OR52A1 LRRC42 ZNF35 TFE3 ADAM15 MNS1 HCLS1 TRIM68 TFCP2L1 TAF5L ERI3 ZMYM6
LNX1 GLYR1 NAV2 ELF3 IL18R1 DAPK3 CDC42SE1 RIC8A OTULINL CYBB DNALI1 HERC6 GADD45B PECAM1 ASAP3 TBX4 JAK2 PIEZO1 CATSPER2 FBXO3 AHNAK ITGAM PRKAR1B JPH2 HPGDS
MYO1F BSPRY ZFYVE9 ASH1L PACSIN2 CA14 PSMB4 RBBP7 SYMPK ADRB2 ZFYVE26 PPP1R12B PARK7 AGO4 FEM1C CLDN3 KIF1A EPHB2 VSIG10 GLO1 PPP1R17 VAMP3 PHYH SH3GLB2 PLBD1
BMPR2 DNM2 EMP1 TACC2 PFDN6 FNBP1 GRHL2 ATP1A4 CEP112 DENND4C BMP5 CCDC6 EML1 LYRM9 NEK11 VPS33A OXSR1 GNAI3 TJP1 MED24 WNT16 KIAA0319L ANOS1 TMPRSS3 PTPN9
CYP51A1 LILRA6 CTDSP2 DRC3 TIMM44 ACSM1 NSD2 COL13A1 TNFSF15 NEBL CNGB3 EML2 EPPK1 RGPD1 PIGU AKT2 GABBR2 RUSC2 NR3C1 CTNNBIP1 EHF SIDT1 AHR SCARF1 HIRA
KRT10 CNTLN SNIP1 ANXA6 STS PEX10 MYO9A HAAO PSMA1 CD151 AGPAT3 FAF2 DNMBP BIN2 CDV3 NEUROD4 MFN2 PIGA TMEM35B LSM14B CAMTA1 MEF2C PIN4 CCDC186 ZNF217
PTPN21 PLEKHO2 BASP1 TRMT2B MCUB TUBA4A GAR1 CABYR PTPRJ NKX2-5 HABP4 NFIB PACRG MPHOSPH6 SLC9A1 DHCR24 CARS1 GAL3ST4 CLK4 PSG7
